Gene list: Genes Changed In Migrating Neuroblasts Of zQ175DN Vs WT PMID32681824
Species: Mus musculus
Database: Enrichr library HDSigDB Mouse 2021
Study: PMID:32681824
Set type: gene signatures collected for Huntington's disease research
Resource: https://www.hdinhd.org/

Genes (99):
Map2, Lrfn5, Rbfox1, Reep1, Cst3, Tenm2, Map4k4, Kcnq5, Lsamp, Dcc, Enox1, Opcml, Fgf12, Cacna1c, Strbp, Cdc42bpa, Nrg3, Dlg2, Galntl6, Phf21a, Mctp1, Sdk2, Nrg1, Ptprz1, Gria1,
Ckb, Adgrb3, Sorcs1, Sox6, Slit2, Mdga2, Robo1, Chd8, Lrrc4c, Atp6v0a1, Il1rapl1, Ralyl, Csmd1, Gpm6b, Grm7, Snap25, Rora, Ptprs, Grm5, Fgf14, Lrp1b, Nrxn3, Rims1, Tox3, Igf1r,
Robo2, Fbxl17, Gabrg3, Sgcz, Kcnip4, Slc8a1, Hs6st3, Kcnd2, Kirrel3, Cdh8, Hspa8, Lrrtm4, Dgki, Cdh18, Nrxn1, Ank3, Nkain2, Nfia, Nol4, Zbtb20, Ttr, Sgip1, Cadps, Nedd4l, Dock3,
Grid2, Plp1, Ptprd, Phactr1, Nlgn1, Bcl11a, Syt1, Fmnl2, Pnisr, Cadm2, Gpr158, Pbx3, Macrod2, Kalrn, Slc1a2, Cntnap2, Kcnma1, Gria2, Baz2b, Penk, Ppp2r2b, Egfr, Dmd, Nedd4
